Organism: Homo sapiens
Source: Enrichr library RNAseq Automatic GEO Signatures Human
Set type: genes differentially expressed between conditions of a GEO RNA-seq study

Up-regulated or higher (250):
ABCA3, ABCC8, ABCG2, AC007325.4, AC145212.2, ACKR3, ACOT2, ACOT4, ACSS1, ADAMTS19, ADGRB1, ADGRL1, AGR2, AIF1L, ALDH5A1, ALOX15, AMIGO1, ANK3, ANKRD34B, AQP3, ARFGEF3, ASCL2, ATAT1, ATP13A5, ATP2A3,
ATP2C2, BAGE2, BATF, BCAS1, BCAS3, BEND7, BICDL1, BMP7, BTC, BTG2, C9orf152, CABLES1, CACNA1H, CACNG4, CALML5, CAPN9, CASTOR3P, CBS, CCDC120, CCDC149, CCDC170, CCM2L, CCN3, CD24, CDC42BPG,
CDH1, CGREF1, CHGA, CHRM1, CHRM3, CLDN3, CLDN4, CLDN7, CLMN, CRABP2, CRACD, CRHR1, CTNND2, CXCL16, CXCR4, CYB561, CYBA, CYFIP2, DBNDD1, DCDC2, DCPH1, DENND1C, DIO3, DIP2C, DNAJC22,
DTX3, ECEL1, EEIG1, EFHD1, ELAPOR1, ELF5, EN2, EPCAM, EPHA10, EPHA4, EPPK1, EPS8L1, ERBB3, ESR1, ESRP1, ESRP2, FBP1, FGD3, FGF12, FGFR4, FOXA1, FOXI1, FREM2, FXYD3, GATA3,
GPC4, GPR160, GPR37L1, GREB1, GRHL1, GRHL2, GRM4, GSTM3, GSTM4, H2BC21, HENMT1, HID1, HOXC10, ICA1, IGDCC3, IGFBP5, INHBB, IQANK1, ITIH6, JPH3, KCNC3, KCNH2, KCNK15, KCNK5, KIF12,
KIF1A, KIF26A, KLRG2, KRT19, KRT80, LARGE1, LDLRAD4, LRATD2, LRRN1, LY6G6C, LYPD6, MAB21L4, MAGEA3, MAL2, MALRD1, MANEAL, MAP7, MAPK13, MARVELD3, MATK, MGAT4A, MISP, MOAP1, MPP7, MREG,
MTMR1, MUC3A, MYB, MYO5B, MYRIP, NAAA, NALF2, NCAM2, NET1, NINL, NOC2LP1, NPEPL1, NPNT, NPTXR, NPY1R, NUP210, NUP210L, NYNRIN, OCLN, OLFM1, P2RX2, PACSIN1, PADI2, PARD6B, PCDHA13,
PDK4, PGM5, PIK3R3, PKIB, PLEKHF2, PODXL, POF1B, POGLUT3, POMT1, PPM1E, PPP2R2C, PRAME, PREX1, PRLR, PRRX2, PRSS8, PRXL2A, PSD4, PTPRT, RAB15, RAB25, RAI2, RALGPS1, RAP1GAP, RASA4,
RBBP8NL, RIBC2, RIMS4, RMND5B, RNF144A, RP11-146B14.1, RPRM, RYR1, SCIN, SCUBE2, SELENBP1, SLC16A14, SLC29A2, SLC9A2, SLIT1, SPATC1L, SPDEF, ST14, SUSD3, SYT10, SYT12, TAFA5, TBC1D30, TDRD1, TDRD5,
TDRKH, TFAP2C, TFF1, TFF3, THNSL2, TJP3, TMEM229B, TNFSF15, TPD52L1, TPTE, TSPAN13, TSPYL5, TTC39A, TTC9, TUBD1, UCP2, UGT1A6, UNC13D, VAV1, WNT6, ZDHHC4, ZNF239, ZNF467, ZNF704, ZNF736

Down-regulated or lower (250):
SLC43A3 SYDE1 PYGL TFPI2 P3H2 IL20RB CLMP AFAP1L1 EVI2A SGK1 SERPINB7 OAF PGM1 IFIT3 ENG GSDME DUSP6 AMPH ARSI CTSB FOXG1 WLS LPAR1 TSLP ITGA3
COL5A3 C1QTNF1 PTPRN CCDC9B SFRP2 PID1 MT1JP GNAI1 RTTN KRT5 NRG1 ZBED2 TINAGL1 RP11-686D22.7 GBP3 APOBEC3G BTN3A2 P4HA2 ITGA5 FMOD ARHGEF40 UBE2L6 RP11-903H12.5 PHLDA1 ANXA8L1
PTGS1 ICAM1 COL6A1 SDHAF3 RASSF4 VWA5A P4HA1 ZCCHC24 PLCH2 ALDH3B1 MXRA7 IFI16 CCDC82 CAVIN1 DKK3 ADAMTSL4 CXCL8 APOL1 PGAP4 NTNG1 LAMC2 ADAMTS7 IL1B GLYATL1 SNAI1
STAC2 FBLN1 QRFPR FST SP100 CFAP251 LAMB3 ST3GAL2 ACO1 SLC2A3 SGCB SEC14L2 FSCN1 ANXA8 FOXC2 EVA1A HTRA1 LUM MARCHF4 PROCR CDCP1 DNER ACKR1 P3H1 SPOCD1
CCND2 C1R TGFBI SIRPA SERINC2 UBA7 SRPX CYP27B1 RAB38 ANXA1 ASPH TMBIM1 FHL2 C3AR1 ABLIM3 TMEM200B SPTLC3 EFNB1 AKR1B1 CD44 MTCO1P12 SFRP1 EVI2B CD59 HSD11B1
SLC16A3 SRPX2 SLC37A2 MILR1 PRR5L MMP1 MRC2 RAB7B PFKFB4 MFGE8 PTHLH TRIM38 KRT17 F2R FPR1 SNAP25 SERPINE2 NDRG1 CCDC8 IKBKE KCNMA1 EMP1 VCAM1 PRNP DCBLD1
PON2 JAM3 DUSP5 SGCE TFPI COL7A1 RNASE7 BCHE KRT14 CDC42EP3 XXBAC-BPG246D15.9 C3 TRAC AGTR1 PTN CPA4 FBLIM1 LDHB FKBP1A F3 ARHGDIB LDHA SACK1A NREP RAC2
FOSL1 CCDC102B ARAP3 VSNL1 KCNJ15 PER1 SAMSN1 FYN TSPAN5 APLN COL8A2 DPYSL3 SERPINA1 MMP14 CCN2 PLOD1 FSTL1 CNRIP1 SEMA7A YPEL4 LIX1L STING1 KRT6A UCN2 PIK3CD
DSEL GNAI2 DCN ADRB2 SMIM3 ALDOC CNN3 GPR87 LRCH2 TGFB1I1 LOXL1 CCDC190 BMP1 DUSP1 JPH2 SERPINB2 APOBEC3C PLAT GAS1 GJB2 DUSP10 LGALS3BP C1S CCN1 AXL
CASP4 PORCN GSPT2 HHIP PAK1 CD68 KRT75 RP11-686D22.3 TMEM156 WNT7A EHD2 CSF1 CCDC80 IKBIP CTSC RUNX3 GPX8 TREM1 MMP3 GLT8D2 SCG2 EFEMP1 MOB3A GFOD3P MTAP

Gene list: Immortalized Breast Luminal Enriched GSE108541 4
Study: GSE108541
